Gene set: CPC006 SW620 6H-BRD-K54256913-10.0
Species: Homo sapiens
Database: Enrichr library LINCS L1000 Chem Pert
Set type: genes differentially expressed after treatment with a drug or compound
Resource: https://clue.io/

Up-regulated or higher (79):
- ABCA5 (ATP binding cassette subfamily A member 5)
- ABCA6 (ATP binding cassette subfamily A member 6)
- ABR (ABR activator of RhoGEF and GTPase)
- AKR1C3 (aldo-keto reductase family 1 member C3)
- ALDH18A1 (aldehyde dehydrogenase 18 family member A1)
- ANO1 (anoctamin 1)
- AP1S1 (adaptor related protein complex 1 subunit sigma 1)
- AP1S2 (adaptor related protein complex 1 subunit sigma 2)
- API5 (apoptosis inhibitor 5)
- ATG9A (autophagy related 9A)
- ATP2B2 (ATPase plasma membrane Ca2+ transporting 2)
- ATP6V1C1 (ATPase H+ transporting V1 subunit C1)
- ATP8B2 (ATPase phospholipid transporting 8B2)
- ATXN10 (ataxin 10)
- AUP1 (AUP1 lipid droplet regulating VLDL assembly factor)
- CCHCR1 (coiled-coil alpha-helical rod protein 1)
- CD207 (CD207 molecule)
- CD44 (CD44 molecule (IN blood group))
- CDC14B (cell division cycle 14B)
- CDV3 (CDV3 homolog)
- CERS4 (ceramide synthase 4)
- COLGALT2 (collagen beta(1-O)galactosyltransferase 2)
- COPS8 (COP9 signalosome subunit 8)
- CREB3L1 (cAMP responsive element binding protein 3 like 1)
- CRYGB (crystallin gamma B)
- CRYGC (crystallin gamma C)
- DAXX (death domain associated protein)
- DDX27 (DEAD-box helicase 27)
- DNAJC4 (DnaJ heat shock protein family (Hsp40) member C4)
- DPY19L2P2 (DPY19L2 pseudogene 2)
- DUSP3 (dual specificity phosphatase 3)
- ELK1 (ETS transcription factor ELK1)
- EPB41L1 (erythrocyte membrane protein band 4.1 like 1)
- EPOR (erythropoietin receptor)
- GFI1B (growth factor independent 1B transcriptional repressor)
- H2BC5 (H2B clustered histone 5)
- HDC (histidine decarboxylase)
- HELLS (helicase, lymphoid specific)
- HELZ (helicase with zinc finger)
- HESX1 (HESX homeobox 1)
- IL17RC (interleukin 17 receptor C)
- INVS (inversin)
- IPO9 (importin 9)
- ITGA10 (integrin subunit alpha 10)
- KRIT1 (KRIT1 ankyrin repeat containing)
- LDLRAP1 (low density lipoprotein receptor adaptor protein 1)
- LHCGR (luteinizing hormone/choriogonadotropin receptor)
- MRPS16 (mitochondrial ribosomal protein S16)
- NOL3 (nucleolar protein 3)
- OPLAH (5-oxoprolinase, ATP-hydrolysing)
- PARD3 (par-3 family cell polarity regulator)
- PCMT1 (protein-L-isoaspartate (D-aspartate) O-methyltransferase)
- PLEKHH3 (pleckstrin homology, MyTH4 and FERM domain containing H3)
- POLR1HASP (POLR1H antisense, pseudogene)
- PPIG (peptidylprolyl isomerase G)
- PRLH (prolactin releasing hormone)
- PSME2 (proteasome activator subunit 2)
- PTBP2 (polypyrimidine tract binding protein 2)
- RAI14 (retinoic acid induced 14)
- RASGRF1 (Ras protein specific guanine nucleotide releasing factor 1)
- RNF34 (ring finger protein 34)
- RPN1 (ribophorin I)
- SMYD3 (SET and MYND domain containing 3)
- TAX1BP1 (Tax1 binding protein 1)
- TFDP1 (transcription factor Dp-1)
- THRA (thyroid hormone receptor alpha)
- TSPAN6 (tetraspanin 6)
- XPNPEP2 (X-prolyl aminopeptidase 2)
- ZNF783 (zinc finger protein 783)
- ZNF79 (zinc finger protein 79)
- ZNHIT2 (zinc finger HIT-type containing 2)
- ZNHIT6 (zinc finger HIT-type containing 6)
- ZP2 (zona pellucida glycoprotein 2)
- ZPBP (zona pellucida binding protein)
- ZRSR2 (zinc finger CCCH-type, RNA binding motif and serine/arginine rich 2)
- ZSCAN12 (zinc finger and SCAN domain containing 12)
- ZSCAN16 (zinc finger and SCAN domain containing 16)
- ZYX (zyxin)
- ZZEF1 (zinc finger ZZ-type and EF-hand domain containing 1)

Down-regulated or lower (40):
- NPAS2 (neuronal PAS domain protein 2)
- NUP133 (nucleoporin 133)
- BRD3OS (BRD3 opposite strand)
- GM2A (ganglioside GM2 activator)
- KRT6B (keratin 6B)
- SH3BP5 (SH3 domain binding protein 5)
- SHTN1 (shootin 1)
- APOC4 (apolipoprotein C4)
- PTPRC (protein tyrosine phosphatase receptor type C)
- CBFA2T2 (CBFA2/RUNX1 partner transcriptional co-repressor 2)
- TMCC1 (transmembrane and coiled-coil domain family 1)
- TGFB1 (transforming growth factor beta 1)
- CLINT1 (clathrin interactor 1)
- AASS (aminoadipate-semialdehyde synthase)
- C2orf72 (chromosome 2 open reading frame 72)
- ABCA1 (ATP binding cassette subfamily A member 1)
- ATP6V1E1 (ATPase H+ transporting V1 subunit E1)
- BRCA2 (BRCA2 DNA repair associated)
- PLSCR1 (phospholipid scramblase 1)
- MKNK1 (MAPK interacting serine/threonine kinase 1)
- AKR1A1 (aldo-keto reductase family 1 member A1)
- CLDN11 (claudin 11)
- SIGLEC8 (sialic acid binding Ig like lectin 8)
- HTR1D (5-hydroxytryptamine receptor 1D)
- SPAG7 (sperm associated antigen 7)
- DLG3 (discs large MAGUK scaffold protein 3)
- C2orf68 (chromosome 2 open reading frame 68)
- AKIRIN2-AS1
- CSGALNACT2 (chondroitin sulfate N-acetylgalactosaminyltransferase 2)
- SPICE1 (spindle and centriole associated protein 1)
- CDH17 (cadherin 17)
- CRB1 (crumbs cell polarity complex component 1)
- ASGR2 (asialoglycoprotein receptor 2)
- PDPK1 (3-phosphoinositide dependent protein kinase 1)
- C1orf56 (chromosome 1 open reading frame 56)
- PIP4K2C (phosphatidylinositol-5-phosphate 4-kinase type 2 gamma)
- ZNF10 (zinc finger protein 10)
- SNHG20 (small nucleolar RNA host gene 20)
- NRDE2 (NRDE-2, necessary for RNA interference, domain containing)
- TBC1D1 (TBC1 domain family member 1)
